# CPC007 A549 6H-BRD-A84909344-10.0

Organism: Homo sapiens
Source: Enrichr library LINCS L1000 Chem Pert
Set type: genes differentially expressed after treatment with a drug or compound
Resource: https://clue.io/

Up-regulated or higher (47):
EDA2R, CDH3, RPA1, SIKE1, CAT, DCHS2, NQO2, ASRGL1, RFPL2, GDI2, RPL18, MPC2, SOX11, C5, ADH5, C6orf62, DHRS12, NMT1, ATP2B1, YJU2, OR2B2, PLXNA1, NUBP2, S100A13, CORT,
KIFBP, AMDHD2, ARHGAP28, PPP1R14B, ASS1, C2CD5, FBXO9, TBC1D1, FRS3, WSB2, ISG20, SERPINB13, TRIM13, CDH6, IGFBP1, SPINK2, EZH1, SEC22B, RGS5, GLP2R, TM4SF1, AFF1

Down-regulated or lower (27):
- ATXN1 (ataxin 1)
- KCNJ16 (potassium inwardly rectifying channel subfamily J member 16)
- CPNE6 (copine 6)
- MBD3 (methyl-CpG binding domain protein 3)
- API5 (apoptosis inhibitor 5)
- NALF2 (NALCN channel auxiliary factor 2)
- ABCB6 (ATP binding cassette subfamily B member 6 (LAN blood group))
- KLHL27 (kelch like family member 27)
- GTF2E2 (general transcription factor IIE subunit 2)
- CD47 (CD47 molecule)
- PLEKHH3 (pleckstrin homology, MyTH4 and FERM domain containing H3)
- GNG5 (G protein subunit gamma 5)
- ARID4A (AT-rich interaction domain 4A)
- GGA2 (golgi associated, gamma adaptin ear containing, ARF binding protein 2)
- XPNPEP1 (X-prolyl aminopeptidase 1)
- TEK (TEK receptor tyrosine kinase)
- NOX4 (NADPH oxidase 4)
- WSB1 (WD repeat and SOCS box containing 1)
- RECK (reversion inducing cysteine rich protein with kazal motifs)
- PLA2G2E (phospholipase A2 group IIE)
- CALU (calumenin)
- ADAMTS7 (ADAM metallopeptidase with thrombospondin type 1 motif 7)
- FMO5 (flavin containing dimethylaniline monoxygenase 5)
- UGGT1 (UDP-glucose glycoprotein glucosyltransferase 1)
- B4GALT7 (beta-1,4-galactosyltransferase 7)
- KIR3DL1 (killer cell immunoglobulin like receptor, three Ig domains and long cytoplasmic tail 1)
- IPPK (inositol-pentakisphosphate 2-kinase)
